# CFTR

Organism: Homo sapiens
Source: Harmonizome dataset LINCS L1000 CMAP CRISPR Knockout Consensus Signatures
Set type: gene perturbation
Association: gene-gene associations by differential expression of gene A following perturbation of gene B
Measurement: gene expression by L1000 assay

cystic fibrosis transmembrane conductance regulator (ATP-binding cassette sub-family C, member 7). This gene encodes a member of the ATP-binding cassette (ABC) transporter superfamily. ABC proteins transport various molecules across extra- and intra-cellular membranes. ABC genes are divided into seven distinct subfamilies (ABC1, MDR/TAP, MRP, ALD, OABP, GCN20, White). This protein is a member of the MRP subfamily that is involved in multi-drug resistance. The encoded protein functions as a chloride channel and controls the regulation of other transport pathways. Mutations in this gene are associated with the autosomal recessive disorders cystic fibrosis and congenital bilateral aplasia of the vas deferens. Alternatively spliced transcript variants have been described, many of which result from mutations in this gene. [provided by RefSeq, Jul 2008] (NCBI Entrez Gene Database, 1080)

Increased expression (250):
HSPB1, AQP3, SH3YL1, CLDN10, ALCAM, ANXA1, COPS7A, ARG1, RGCC, RBM34, STOM, SERPINA1, MT1X, CSTA, SCGB1A1, CAMK2N1, DEFB1, FGFR3, CD59, KRT5, DAXX, ADD3, SPARC, ETNPPL, BBOX1,
LBH, CYB5A, ADIRF, GNPTAB, FGF13, CXCL12, AQP1, RFTN1, FOXG1, SLC15A2, TBL1XR1, TEX10, COCH, MSMO1, EIF2S3, CX3CL1, COX4I1, TMT1A, RFNG, RAB13, CSRP2, PON2, BIRC3, KRT14, TAC1,
GSTO1, ALDH5A1, RAPGEF5, LRRC23, DCXR, MT1G, HSP90AA1, ERGIC3, ADAT1, SLPI, CLU, GPRC5A, GPM6B, NRN1, FBXO11, TRIM29, KRT13, CETN2, S100A2, NTRK2, CYP4B1, KRT6A, EAF2, PAH, P2RX5,
UPK1B, NFIB, DPYS, ARPP19, TSC22D1, GNAQ, AMZ2, GNAS, ALDH8A1, AK4, S100P, CXCL2, NEBL, RPP40, PIK3IP1, SAT1, ERGIC2, CHPT1, CDH1, TACSTD2, NNMT, RABEPK, APOLD1, UGT2B4, EPCAM,
CD9, MT1HL1, PDCD4, BAALC, ARL3, AUTS2, XIC, MT1H, GABARAPL2, FCGR3B, PLG, EAPP, KRT23, GGH, KRT7, MTIF2, SPARCL1, PLEKHA5, OFD1, MLF1, SEC62, FGFR4, LZTFL1, EIF5A, RPL14,
RXYLT1, IDI1, DAZAP2, AQP4, DRC9, ITIH3, PITPNC1, LINC00623, F9, ATP5F1E, UXT, XPNPEP1, S100A7, HK1, FAM107A, ESD, DMAC2L, GABRP, MT2A, BANK1, LTF, BBLN, SLC1A1, CRIPT, DHTKD1,
NHS, CPB2, TMEM231, UGCG, CCDC198, TMEM243, CRIP2, SNHG32, AFM, HMGCS2, GTF3A, GALNT14, PRKD3, PMS2P3, TAGLN2, UGT2B28, TCF7, SLC17A3, AREG, EMP2, IGF2BP2, RPS6KA2, HOPX, KRT17, PEBP1,
CYP4F3, HSPH1, CLDN8, DYNLRB1, SCRG1, GTF2H5, ADPRM, BCL11A, ID3, NGRN, CTNNA2, PCCB, RPA3, ALPL, CHEK2, ABI1, SLC2A2, F5, NANS, NAP1L1, CLMN, TFCP2L1, ACSL6, CADM1, AQP9,
MT1F, MPZL2, ZFP36L2, PSPC1, RCAN1, MKNK2, PLPPR4, CRYBG1, NEDD9, BCL2A1, RMND1, CYP4A11, SERINC5, ATOX1, CAMLG, TP53TG1, H1-10, IFT25, FZD6, RABGAP1, LAGE3, PTGES, HSBP1, TNFAIP3, VCAM1,
RCN2, ASAP2, IL6ST, FXR1, KCNJ15, BBX, NDUFB5, PASK, LYRM1, EIF3E, RDX, LRRFIP1, CNIH4, SERPINA6, HMGCS1, B4GALT4, ENG, CBFB, STON1, ISG20, SMAD2, ELF5, DEFA4, GRHPR, PPP1R3C

Decreased expression (249):
RTN2, ADO, MMP1, GAS1, TNNT1, POSTN, CKM, AZGP1, MB, COLEC12, PDLIM3, PRDX2, CILP, BST2, TMEM158, SFRP4, DES, SCG5, CHST2, MXRA5, RHOBTB3, EGR2, MYL1, TTN, TENT5A,
ACTC1, PRKAR2B, ZWINT, DUSP5, CITED2, TNNC2, LGALS13, ZFPM2, TENT4A, SLC7A7, KCTD14, FGL2, CDA, RXRA, CPB1, ACTA1, NACC2, BMP4, TYMS, FLNC, NID2, RPS4Y1, EEF1A2, TGFB3, CX3CR1,
SLN, EMP3, NRCAM, WT1, ARID4A, FBLN1, KRT19, TYMP, PFKM, EPB41L3, GCNT3, MYL2, PEG3, NXN, AKR1B1, TNNC1, CDC20, NR4A2, AGAP1, MYL11, SERPINF1, PTGER4, PTP4A3, KLHL41, GBP1,
ASPN, MX2, MX1, LGR4, REC8, IRS1, SYNE3, CASP10, ACADVL, TLN1, NID1, PDGFRL, LGALS1, ESYT1, COL4A5, MEST, PCLAF, FST, NELL2, PAFAH1B1, STX3, SLIT2, REG1A, DPT, TNNI1,
MYBPC2, MFAP5, COL5A1, CTSZ, GNAI1, FLNA, COPB2, SVIL, PLA2G2A, LRRC15, MYH2, PLN, PTGER3, RTN3, GRAMD4, TMSB15A, TBL1X, MS4A6A, SMTN, FZD2, APOD, XAF1, MTMR11, FCGBP, CD320,
NREP, PEG10, MBOAT7, PMP22, ACTG2, NAV3, COL10A1, ITGB2, LGR5, CKAP4, LAMA4, CRABP2, HS2ST1, CHGB, MYRF, CALCA, HOXB2, SLC38A1, PDGFRA, NOVA1, DNMT1, CCL8, S100A4, DDR2, DMXL2,
TIMM22, PRKCB, SPRY1, PTPRE, TLR4, ALDH1A2, CCR2, COL16A1, CIDEC, LPCAT1, TRIO, BTG2, CSRP3, ADGRL3, RBFOX2, EXT1, GOLGA8A, BCHE, ISG15, VCAN, ENO3, COL9A2, ACTN2, AMOTL2, MAMLD1,
PMM2, CEBPA, SNCA, SLC25A24, RARRES2, WSB1, MYOT, PDGFC, LGALS2, CCDC86, ACO2, CD36, MFAP2, PDE4DIP, TNFSF4, ICE1, CCL2, SMPX, CCL11, TNNI2, ATP2A2, CAMK1, SLC16A6, CADPS2, PTGIS,
ATP1B1, ABCB6, TWIST1, NCAM1, DNAJB6, CHRNA1, MGAT2, GULP1, CTNND1, DCN, STK38, CBS, PDLIM7, PLCB3, PLCXD1, STUB1, IGF1, OBSL1, PHACTR2, CREB1, PDE4A, DACH1, HSPB7, ZEB1, SLC4A2,
SRGAP3, TOR4A, PNMA1, DCHS1, USP32P2, DNAJC12, SULT1A2, PAX6, CA3, RSAD2, SNHG14, PYCARD, HIC2, ADORA2B, CFD, HDC, ANGPTL2, FILIP1L, NUAK1, TXLNA, IFIT1, ATP2A1, OSR2, HPGD

Link: https://ncbi.nlm.nih.gov/gene/1080
